Organism: Homo sapiens
Source: Enrichr library RummaGEO DrugPerturbations 2025
Set type: genes differentially expressed after treatment with a drug or compound
Resource: https://rummageo.com/

Up-regulated or higher (888):
USP3, HPDL, SGK1, PTGS2, CNOT1, WNT10B, UNC13A, SLC26A4, ATP7B, IDH3B, GTPBP3, TATDN2, LOC102724560, SLC16A10, RFLNB, PPM1L, ETF1, DOCK11, NSUN4, METTL16, SLMAP, ANKH, GOLGA7B, POM121, ANK3,
ZMIZ1, TNFSF4, GTF2I, FRRS1, RERE, TBX3, MAPKAPK3, SERPINF1, SCARB1, PDP2, SEH1L, GNL3, HIVEP3, EGR2, TBL1X, RFT1, SELENON, PIM2, NDC1, TAC4, PCDHA4, PHAF1, FOXJ3, CRISP3, ZDHHC9,
ABLIM1, SLC17A9, CRYBG1, FAM78B, FRAT2, MYC, NOLC1, HPN, ARFIP2, RPL22L1, TENM2, ARMC9, TXNL4A, GXYLT2, POFUT2, USP42, WDR35, SLC12A8, CIPC, APPL1, LTBP1, BNIP3, UNG, MPV17L, PPRC1,
PLD6, PTCD2, TAF4, LPCAT1, GSTM1, CUL4B, KTI12, LAIR2, AGO1, GALNT14, CA12, LONP2, LSP1, CFAP263, MCCC2, CMC1, KIF9, SCAP, DUSP6, NOP14, UBE2D4, NFATC1, STK26, APOC1, POLR1B,
USP2, IGF1R, TRUB2, PABPC4, ALDH18A1, TENT4A, SUCNR1, HAS2, FAHD2B, SORD, MBLAC2, TNNC1, TCTN2, ZNHIT6, CLPX, HOXB9, BMP7, UTP14A, UBP1, ADCY1, CARNMT1, SLC19A2, CYTH4, SERP2, CMBL,
PEBP1, CCNJ, NFIX, ENAH, FXN, SLC25A2, COX15, PDGFD, FTO, SINHCAF, PDE4D, SLC25A21, BMERB1, SLC6A6, HS2ST1, RNF157, RNF220, PHF8, NDRG1, GPHN, ICAM1, FRMD4A, SLC1A7, IL27RA, DMAC2,
PPAN-P2RY11, COQ8A, TANGO6, TMEM131L, GRK3, RNF44, PRPF4, SYTL5, FBXL13, SNX27, KLF9, EVL, AFMID, C10orf90, VWA5A, CDIP1, HOMER2, SLC23A1, ABHD6, NFIA, SEC23IP, PCGF6, USP44, PCDH7, RPTOR,
UBQLN1, NOL6, CORIN, DLL1, MED14, WDR82, PODXL2, NUP37, REPS2, WLS, IL17D, KDM3B, P2RX5, RINL, DOK7, NUP205, SOX12, TAF4B, DHODH, SHISAL1, RASL10B, LIFR, CTSC, PTPRG, DCAF12,
TRMT11, KDM5C, LGR4, SOCS6, GNL3L, RBPJ, RBM3, HSPD1, SUCLG2, SNX30, ZNF516, INPP4B, NOX3, MTIF2, KRI1, FUS, PRKCA, HCN1, RSAD1, GNAQ, TMEM67, RIBC2, RUMY1, MRRF, CXXC1,
TWNK, NCS1, KAZN, ANAPC1, TGFBR2, LETM1, DPCD, ACVR2B, LRP8, TANC1, AKIRIN1, FAM81A, NUP210L, MAML3, HOOK2, QSOX2, UGT1A6, PDLIM5, ADAMTSL4, USB1, HOXB3, NUP155, UBE2O, KPNA6, ZNRF3,
MAP3K21, TRIM65, NOC3L, TOMM20, ACLY, UST, DDX20, EGR3, NUDCD2, PROS1, PARP16, INSR, CNKSR3, COL5A3, FBXO32, BCHE, DYRK2, DMBT1, ILF3, PRPS1L1, SRRT, PES1, FHOD1, STK35, ITGB3,
EVC2, GRID2, ADNP2, STC1, VKORC1L1, AK4, CSGALNACT1, LPAR3, OSMR, GASK1B, ADD3, KLHL18, ADAM11, LRPPRC, COL3A1, TJP2, INTS13, BCL9, BHLHE41, COL27A1, LIMCH1, RHAG, DDX54, ANKRD13B, LARP1,
NUP214, ANXA10, NOP56, GNL2, PLIN4, CPA1, WDR12, POLR3F, PHKA1, CRNKL1, FGF14, CYP51A1, SEMA3G, NETO2, MRPS26, FYCO1, MAP4, TPST2, SMAP2, UBAP2L, WDR43, JMY, EPDR1, SELENOK, HILPDA,
TSC1, SPOCK1, DENND6A, PMPCA, EIF3I, ZNF343, DHX33, KCNH8, TPM2, RGS1, IMPDH1, AFG3L2, TBC1D14, RNF24, DDX56, UCHL1, MACIR, SIRT3, TMEM231, ZNF503, PHC2, USP27X, MRPS2, PFAS, HDAC8,
LMTK2, CSTF2, ALAS1, MTREX, NOL8, UCK2, TBC1D4, FGD1, GLDN, NR5A2, COL6A3, MAPT, SLC9A7, NUP210, SCD, NCAPD3, PPARGC1B, PARVB, RMND5A, TOP1MT, SPRED2, CADM1, MINDY4, TSC22D2, RPAP1,
TNFRSF1B, EFNA5, SUN1, NOM1, ADAMTS12, SCMH1, SEL1L3, VWDE, CHI3L1, ST3GAL5, DIXDC1, TOX3, ATP8B2, NDUFAF5, JCAD, ZBTB33, TSHZ3, PRRC2B, CDC25A, TTF2, PRPS2, RAVER1, TPCN1, MARCKSL1, SARDH,
PPIH, NOMO1, MFSD2A, URI1, ELOVL2, GAREM1, FAM162A, ARHGAP17, SFXN4, INTS3, DDX27, SMARCC1, NFATC3, TYW1, S1PR3, TMEM131, PRSS21, WEE1, EEF2K, ZC4H2, GJA1, CLUH, LHFPL2, GATAD2B, SRPX,
APBB1, TBC1D24, TK2, ARPIN-AP3S2, RAB27B, RPL5, RRP9, NME5, NTS, MYT1, DNAJC22, ALDH1B1, P4HA1, SFXN1, IL13RA1, KLHL11, RNF214, IGDCC4, GATA4, IARS2, HEG1, SOHLH1, DENND1A, GRB10, SMYD3,
LRRC8B, GTF2H2, CNNM1, PGM2, OXSR1, TIMM21, TRABD2A, ZSCAN2, AMMECR1, ZNF792, WAPL, BRSK2, NLN, CCDC102B, PSMG1, PRKAR2A, F2R, EPHB6, EGLN3, APOE, HS6ST2, APPL2, IGFBP5, PRMT3, SIN3A,
DIS3L, NEK6, PLEKHA4, SHQ1, RGS16, SH2B1, PALD1, TFDP2, NUP188, PIAS2, MTMR10, TNIK, GOLM1, GPC6, DROSHA, TMEM156, RBM12, AMHR2, NT5C3B, ANKRD44, LIAS, PSAT1, TXLNA, UTS2, IRX5,
NEIL2, RAB36, PTPRM, TTC4, USP48, LAS1L, YWHAG, ARL10, DPYSL3, CNTN6, ATP13A3, CERS6, AIRIM, NFXL1, ACP3, PALS2, GLMN, KIZ, CRACD, RBBP4, CAMKK1, PGK1, ZCCHC14, PET117, CRCP,
RTN4RL2, SH3BP5, B4GALNT3, RPL9, LONRF3, LIPG, B4GALNT4, ANKZF1, SLC19A1, THRA, CCDC12, CSNK2A2, GATA2, POLR3G, LDLRAD3, SORCS2, TCOF1, ADGRL1, DNAJC12, KPNB1, ACO1, NES, FLNC, SRC, PRUNE1,
MID1IP1, CCDC66, CRLS1, RTN1, FAM9B, ZMYM3, RHOBTB1, SLC16A1, BRD3, DNM1, SLC29A1, TUBGCP5, ENTR1, AIFM1, TRIB1, ARIH2, EXOSC2, ULBP3, SYT12, NKRF, CTR9, SNRNP70, SRGN, COL4A5, MEX3A,
POM121C, SPART, CCDC80, LAPTM4B, CYP1B1, KCNH2, GFOD2, DHX38, F2RL1, PDPK1, WASF3, CREB5, ARRB2, CLDN2, XYLB, RBFA, EIF4G1, PM20D1, MYCBP2, TCF7L2, SIMC1, DCAF10, CLASP2, STOM, TRAK1,
KIF16B, SLC7A2, NAT8, PRKCD, SYBU, LDB2, PIAS3, NMRAL1, ITPR1, MYRF, ZNG1E, CXXC5, TMEM120B, DCAF1, CENPV, ZNF711, FNBP1, ZNF697, DIAPH2, REXO2, NOB1, TFR2, EEF1A2, EFNA3, COL1A2,
SNRNP200, PTGER2, EVA1C, EPB41, MXI1, GTF3C4, TSHZ1, EIF3B, SSTR1, SF3B3, CHTOP, EPHA7, INSM1, DCP1A, ZNF609, EML4, PFKFB4, CLASP1, ZRANB1, CC2D1A, USP54, PCED1B, CRACR2A, PLTP, PCDH10,
ABHD17C, DARS2, P4HA2, PARP1, TTYH2, FOXK1, NFX1, SLC12A2, MKRN3, RABEPK, GRPEL1, MAVS, NONO, ZNF852, WWC3, RPGR, ADGRA3, TKT, WDR48, NUDT3, ATP1A3, HOXA3, XRN2, ELFN2, CMC4,
FBXO17, LAIR1, HTRA3, RBM28, WRNIP1, ZCCHC7, DACT2, COL14A1, PHF21B, HLA-DRB5, SMIM44, UNC13B, EXOSC7, RCC1, RAD54L2, SMIM3, RGS2, MEIS2, LYPD6B, SLC7A1, FSD1, ASPNAT, RFX2, PBX1, ATP9A,
REXO4, C2CD2, SF1, MYBBP1A, PCDHB16, CPOX, MORC4, TARS3, SLC9A8, ANKRD27, ANTXR1, PTPRF, FOXP1, GPSM1, NUBPL, BCKDHA, GJD3, GAA, GATD1, CDCA7L, LRFN1, GEMIN5, RBMXL1, COA1, RUMY2,
CTHRC1, MTUS1, PDCD11, C4A, EFTUD2, ICOSLG, GNG4, KIAA1549, DBNDD1, DIRAS3, SIX2, PELP1, UBAP2, ZFAND5, TASP1, CCDC32, PRSS2, MRPS27, EGR1, STRBP, ZDHHC1, COPS3, MIPEP, RAB27A, SHC3,
SIN3B, TFB2M, LARS2, HTR7, TIPIN, PPIF, CERS4, CAMTA2, EFL1, PRTG, TMEM248, ABHD17B, ELP2, KIF3B, PDE3B, MB, CDKN2B, CLASRP, SCN10A, RGS5, F2RL3, PRKX, MLXIP, HNRNPA0, COL16A1,
DHCR24, EDRF1, PTPRE, PYDC1, CHERP, RBM19, AMER1, SLC7A6, NPAS2, HNRNPU, SLC49A4, KIF5C, GLB1L2, USP32, SPRY1, MANEAL, ODF2, DCAF8L2, GNAI1, DNAAF2, ZNF664, SUPV3L1, SEC22C, AQP3, WDR3,
APCDD1L, BRI3BP, SURF6, TRIT1, TMEM33, BCCIP, SLC6A8, RAP1GAP2, TSR2, MEN1, BHLHE40, TRIP13, ZNF215, DBX2, SH3PXD2B, COA7, DNAJC11, PTGR3, PYGL, MTMR4, ACTR8, DUSP7, ADNP, DDN, ASTN2,
MNT, ARHGAP6, HNRNPM, EMC1, MTURN, ATP2A2, GCNT1, MAOA, PHETA1, SLC35F2, CDCP1, POLR1A, QPRT, NAT10, HMGCR, PUS7, CACUL1, KDELR2, TIMM44, ECPAS, TSEN2, GJA3, VPS26C, NUDT11, POLR1E,
KDM2B, GALNT18, SLC27A2, RRP1B, MSI2, ADGRL2, NSUN2, NT5DC2, ATP2B4, PROCR, MLLT3, RRP12, GFI1, BLMH, MAP7D2, TLR4, TFAP4, LRIG1, TSR1, ATRN, RNMT, FMNL2, GFPT2, LARGE1, DDX10,
MTARC1, PRUNE2, MYOM3, TBC1D20, GPD1L, TGFBRAP1, KLHL4, CERS1, PLA2G4A, PTGFRN, MITF, CYFIP1, AK2

Down-regulated or lower (1230):
LYPD1, ESR2, ANXA5, OSBPL10, PPL, TLR5, PLPP5, TTC9, AJUBA, IRF7, PCK2, CDKN1B, PRSS23, PIK3R3, NRM, IRF1, ARL4C, CCDC69, B3GLCT, CSNK2B, HFE, CASD1, ZNF502, MBOAT2, CASTOR1,
HAND1, ADGRF1, CTSS, BLOC1S1, CXorf49B, CDH24, ZFP3, CAPN1, KHNYN, ADCY4, ARSD, PLEKHG5, GALNT5, RNF14, RIPK1, TNFSF10, VGLL1, SLC17A5, MYO5C, RASSF7, MFAP2, LGMN, SLC9D1, FOXO1, RIGI,
UBE2H, P3H3, MYL12A, TES, TM9SF2, ATF6B, ZNF331, IFT70A, PRR29, DBNDD2, CRELD2, CHMP2A, MDK, RPS6KA2, DDAH2, FUT3, TMSB4X, CRACDL, NAXD, SEC14L2, MAML2, SPATS2, ANTXRL, CALU, TDRD7,
NFKBIL1, PPARGC1A, MAP3K3, STS, ESRP2, CLIC1, ZNF274, SNAI2, XDH, TSPAN13, CLDN7, ZNF606, PLCD3, FOXN3, H1-2, CNPY3, DMD, SUN3, SATB1, TNFSF9, LAPTM4A, SANBR, NEK7, TIMP3, GCNT2,
FBH1, DTX4, ZNF530, PORCN, TPD52L1, PADI1, IGFBP1, UPK2, SERINC5, SMAD4, BNC2, NUAK1, ANXA2, LASP1, PDGFB, RNF144A, AFAP1L2, LYPD2, MAGED2, CAVIN3, MMP12, DIO3, EDIL3, CLIP4, SUMO2,
PNKD, TPRG1L, MILR1, SLC48A1, EVI2B, COG6, ITM2B, SERINC3, DAPP1, PRAME, SERTAD2, JAK2, CEACAM1, EML1, MYL9, GOLGA8B, SLFN11, ERBB3, GGH, PTX3, CNPY4, H2BC4, CALHM2, DNAJC1, ZNF347,
DIAPH3, MMP23B, LOXL1, CD9, XYLT1, HOXC10, IRAK2, GTF2H4, MZT1, NCEH1, POLD4, RAB31, KRT81, DONSON, SMOC2, SAMD4A, TOM1L2, SLC22A3, VAMP1, PBX2, ABCG1, SAMD9L, ZNF32, CXCL1, RIMKLB,
HCFC1R1, TRIM69, CIRBP, SEC24D, MOGAT2, FGR, DDTL, EIF6, SLC37A3, PMEPA1, CADPS, KCNK15, INSYN1, LRR1, NUCB2, GJA5, STING1, PSEN1, KLF5, P2RY1, SGCE, SCEL, TPM3, CGB5, REXO2,
MOCS1, RGS22, SEC14L3, CYP4B1, MYO1E, ALDH3A2, PLEKHA7, SPNS1, MSRB3, CNRIP1, MANSC1, H3C7, SERPINB5, KCNMB4, TGFBR3L, KLF12, ZNF354C, GSTP1, TBCC, HOXC11, GLUL, MYO1D, TPM4, GLYAT, CD82,
ZNF550, MYBL1, LAMB3, TBX20, ZNF75A, PTTG1IP, EFHC1, COPZ2, PPARA, SLC16A2, ARL6IP4, RHOU, IFNGR1, GOLT1B, SYTL1, AKR1C3, TIMP2, H2AC6, RNF182, GLRB, VAV1, ILK, ATP5MJ, CBX5, PCID2,
SLC38A6, GALNT12, CHSY3, HLA-DMA, LTB, SYNM, COL4A1, SMURF2, HLA-DPA1, PALLD, ANXA8L1, ING1, ZNF117, VANGL2, PEX2, BLCAP, AQP2, ISG15, AMIGO2, LMBR1L, SYNDIG1, CHST11, APOL6, PRSS22, TCF25,
LY6E, CRB3, ATXN10, SERPINB1, OPTN, DISP2, B3GNT2, C1RL, PLS3, SDCBP, AP3S1, MARCHF4, TAOK3, SDC1, GABRQ, FLII, ALDH3B1, SDF2, MRPS18A, TGFBI, NECAP1, TRIM40, LAD1, RALB, UPK3B,
DPF3, OVOL2, NAGK, ALOX5, PRDX5, ZNF449, MTAP, SAA2, GCHFR, FAM177A1, PLAAT4, ENC1, SPRR1B, TGFA, GPNMB, TMTC2, AFDN, KRT6A, ZEB1, HES2, DLC1, KLF4, PHLDA3, BIRC3, FBXL5,
ANK1, SOSTDC1, TFG, GPRC5B, YIPF3, ANO6, TAX1BP3, ATG101, RTL8B, OSBPL3, PITRM1, KRT8, ANKRD33B, HSPA1A, ASAP2, C1orf210, MAPK13, LOX, STARD10, CASP1, TRIB2, TLR3, ISY1-RAB43, MMP2, ALDH1L2,
ABHD16A, DOCK10, ACOT7, SLC44A2, APOBEC3F, GRID1, IFIH1, CALB1, AGR2, ANXA6, PCSK9, SDC2, PPP1CA, FSTL3, TNFAIP1, CD38, CFB, SMAD6, HTR1D, CLIC4, B3GNT9, OS9, BAZ2B, LRATD1, ADGRA2,
MEAK7, SH3TC2, DECR1, DRAP1, IFI44L, NYNRIN, GPR161, INSYN2B, FNTA, ASAH1, KANSL2, GLMP, SERPINB2, CARHSP1, TINAGL1, EPHX1, CRYBB2, CLIC5, NFYA, TSPAN15, MICA, H2BC12, RECQL, IFITM1, KLK10,
ITGB1, KCNK6, TUFT1, ABCF1, S100P, LAMA4, TMLHE, DSC3, SLC47A1, SHISA2, ALKBH7, SEMA4B, TMEM106C, VAMP8, ANXA3, HLA-B, BAMBI, PCDHGA5, NEURL1B, AAMDC, KITLG, RAB3D, TNS3, LACTB, GOLT1A,
CTSH, CDC42EP3, CDYL2, PRR15, LMO2, DRAXIN, SCO2, SCNN1A, DRC8, LUM, ZFP90, SULF2, PKP2, STX3, SLC12A3, RBP4, NEURL1, TMED7-TICAM2, NSUN7, IRF6, HDAC9, RIPK3, BTBD6, CDKN2C, CDH15,
SDCBP2, ELAC1, NID1, PPP2CB, PCSK1N, MAL2, KIFC1, MXD3, HLA-DQB2, TREML2, APLP2, PYCARD, DENND3, GBP4, TOX2, KISS1, SMAGP, SAMHD1, CD274, ZNF365, TOP6BL, DDX60, KDELR3, PRDM8, ZNF488,
EHF, CDH11, S100A4, RBMS2, PARVA, CLCF1, NTN1, ARHGEF19, IFI35, DGKA, CTSD, IQCJ-SCHIP1, ARPC1B, PSCA, TOGARAM2, COMMD6, NHERF1, H2AJ, POLH, RHOJ, TMEM139, PXDC1, ARFGAP3, UTRN, PRSS8,
PRKD2, IRF8, TP53I11, SLFN12, IVL, SSPN, NCAPG, PHACTR2, ARPC2, LGALS9C, LPAR1, GDPD5, CTNNBIP1, IFIT2, C4BPB, GNL1, CMKLR2, ESM1, PCDHA12, FLOT1, KRCC1, SPON1, RPS20, VEGFC, CCNY,
BTN2A1, PLSCR1, THBD, ZNF701, SOX21, LRRC32, ARHGAP31, LRRC61, CSRNP2, RIPOR2, ACP2, PAX8, ALX1, ENDOD1, HLA-A, MCOLN3, TNFRSF1A, GPSM3, PTPRJ, KLF7, NMU, MFAP3L, CCDC90B, C1orf226, H4C15,
BTG3, TACC1, SH3RF2, PPFIBP2, IGFBP6, IFI27L2, VTCN1, NQO1, TMEM260, TSPAN9, DMKN, LMO4, DDX60L, FAM25G, CNN2, C6orf62, CHAC1, FKBPL, ERAP2, PPM1F, CAV1, WASHC3, HMGN2, RSU1, CKAP2L,
PAPSS2, LIPH, TLE4, SUSD5, PSME1, MYLK, TMEM14C, ETS1, GRHL2, SLCO1B1, FCHSD2, DLG1, FBN1, SORBS2, VSIG10, PMM1, CARMIL1, SLC1A4, CAPN2, SNX7, ETHE1, ERG, RHOBTB3, ACTN4, H3-7,
DTX3L, HLA-E, ACBD5, DSE, ADAM19, GPX4, KCNG1, MX2, AADAT, VLDLR, RAB5B, ANXA4, BMAL2, IRF9, ASS1, SLC2A8, CLN5, HJURP, NPC2, ESRP1, COPG1, ADIRF, SLC7A3, VTA1, COPS5,
CD4, PARP14, SYTL4, RRAS, PLXNA2, PHLDB2, SHARPIN, SAMD9, MAP4K4, RBBP8NL, NAGA, PEG10, BORA, FAM111A, CAVIN1, ZNF253, DKK1, TGM2, SRGAP1, PRDM11, APOM, TMEM14A, ADRA1B, TM7SF2, NELFE,
ENTREP2, H2AC25, KLC1, PPM1E, MSX2, CAMK2N1, TMEM50B, PECR, RCBTB1, ZDHHC2, DPP4, SPAG1, PPP2R2C, IFIT1, C1orf115, GPR108, ENPP4, RRM2B, VSTM2L, CPT1A, SOX13, BAD, C3, EGFL7, CCPG1,
FRMD8, ZSCAN26, F11R, RB1, RBPMS, WARS1, MPRIP, IFI6, FZD4, MYL6B, PLBD1, AGFG2, SPECC1, SDCCAG8, KRT17, B2M, SLC16A8, PDGFC, IFT27, MAPK11, A2M, CUL7, DDIT4L, AP4S1, MISP,
C1S, B4GALT4, CTAGE8, MARVELD3, M6PR, MYL12B, CARD11, AGPAT1, ROGDI, VSIG2, PCDHGA2, SETBP1, RACGAP1, DCBLD1, ACE, ABT1, RHOC, GNPTG, GNA15, PTPRU, NDUFC2, HAPLN1, RHNO1, SOD3, TULP3,
LNX1, PSME2, MALL, ATG16L1, GGNBP2, RABAC1, VGLL3, PLA2R1, STMN1, MECOM, PTPRH, ARPC5, FDFT1, ANTXR2, KLHL22, TTC39B, NHERF2, AKR1C2, TRIM38, DNAJC4, CD68, TNNT1, STON2, SLPI, PERP,
TMEM92, MIF4GD, CRIP2, CSTB, MX1, NAB1, LAMC3, DNAJC3, DYSF, STX5, FGD4, CSRP1, KRT18, TRIM16, SERPINB8, AP3B2, VSTM5, FAM107B, TNF, SEMA3C, GSDMC, C6orf47, ID1, KCNJ4, KYNU,
ILRUN, TMBIM6, COG3, STK38, CLDN9, ACSS2, NMNAT2, AP1G2, NAV2, IER5, F3, INHBB, WDR37, SMIM10L2B, CRABP2, EMP1, HLA-F, TUBB, CORO1A, ARHGDIB, PHYH, DSPP, BCAT1, ZSCAN18, PDE4DIP,
ITGA9, CASP3, FBLIM1, GGCX, LTC4S, C6orf15, ERLIN2, PLAU, CRYZL1, PLK2, SHROOM4, KIF6, ZNF302, TRIM26, RNF150, TCN2, CEBPG, RNF31, MAP3K8, RAB32, KCNJ2, FUT8, METRNL, GTSE1, CPQ,
PARP9, OVOL1, RASGRF1, GREB1L, PTPN6, TRIOBP, SAA2-SAA4, PTN, DPYSL2, EVA1A, NCF2, NCOA4, DNASE1L1, DENND5B, ZNF211, LAMC2, NEDD4L, SLC33A1, TMOD3, FZD1, SPAG5, KIAA0040, RHOBTB2, PLEKHA2, AP2M1,
INPP1, TP53I13, ZSCAN12, MYL6, IL20RA, GRAMD2B, ECSCR, SDC4, VDR, PPP1R16B, SLIT2, CDC42EP4, DHRS2, PCDH20, CPPED1, TEAD4, LETM2, HERC6, NEDD4, CD63, NGEF, EZR, PIK3AP1, MYOF, CBFA2T2,
FUZ, SLFN5, CCDC71L, MBOAT1, LZTS1, UBC, CPNE2, NECTIN3, TM4SF1, CUL4A, SYT8, ZBTB22, C19orf33, SELENOT, C12orf57, PDZK1IP1, DHRS9, TEX30, ASNS, ZBTB38, SNTA1, TSTD1, NPY4R2, CFH, LY6D,
RAD51AP1, GUK1, ORMDL2, RAB37, RTN2, MYO18A, SH3D19, PARD3B, CACNB1, LMNA, FAM114A1, KCNK2, ATP1B1, CABYR, SMIM29, SOX4, TFAP2A, FOXM1, APCDD1, ACSF2, CLDN1, SCG2, CHMP4B, CKB, MLPH,
ATP6V1E1, CADM4, CARD16, S100A10, IL18, PTPRN2, FRMD5, MTMR11, MYBL2, ARHGEF37, BDNF, FLRT2, AIF1L, KLF3, DAPK1, ABRACL, MPZL2, ELAPOR2, ZBED2, ORAI3, RAET1L, PSMB9, ALDH1A3, SPINT2, MGLL,
COL4A4, S100A2, KRT7, ARHGAP21, SLC8A1, NDUFA3, NINJ2, GALNT10, CORO2A, ALCAM, CAPN5, LSM2, MATN3, KRT19, FASN, ATP6V1D, MYEOV, MBNL3, EPAS1, LHFPL6, ARHGEF40, ZFYVE21, FTH1, H2BC5, PPP1R11,
CALB2, CHMP4C, OASL, RAPGEF3, SLC16A5, KIF13A, SLC40A1, ERP27, TCEA1, ALDH4A1, RHOF, SLC35G2, DRGX, DDIT3, ALDH3A1, GPR87, ADI1, LY6K, KRT14, CSAG3, ANO1, AKR1C1, GSKIP, DDX39B, RGL2,
BCAR3, SELENOM, UNC93B1, DUSP4, NT5E, LMO7, PIK3CG, SERINC2, AXL, HOOK1, LGR6, PSORS1C1, ETNK2, STAT1, MVP, SERTAD1, ZNF862, USP51, UPP1, H3-3B, CDK2AP1, SLC25A37, MYEF2, ANKRD1, ARAP3,
WHR1, WTIP, RNF5, PKIA, PRPF38B, VAMP5, XAF1, SNX6, AP1S3, TBC1D8, FBXL3, RNF181, APOBEC3G, KRT78, FES, PNMA2, KLF6, CYBRD1, RBP1, RTKN2, LRIG3, BMP4, RALY, PLCE1, TAGLN,
BCL11B, GPRC5A, FEZ2, ASIC2, PLCG2, CXCL12, HAND2, FGF21, P4HB, ST6GALNAC3, FBXO7, LGALS1, CCDC9B, HSD17B11, FGFBP1, MDGA1, MAB21L4, ID3, SRD5A1, VIT, FSTL1, HS3ST1, PSD4, S100A6, ROBO1,
CDCA3, SMIM22, C6orf89, ARK2C, FAM3C, HS6ST1, HGSNAT, EFNB2, JAM3, GBA1, SCGB3A1, NALCN, TRIM39, ITGA6, TMEM219, PLLP, WSB2, FOXE1, EPS8L2, DDX17, SNORC, CEP57, ZNF75D, CYP4X1, FANCG,
CTSO, UCP2, FARP1, ZNF185, KRABD1, TP53I3, NKX6-3, BCL2L1, PLAGL1, CAV2, TRIM5, TINF2, FBXL12, KCNK1, FRMD6, CDA, PPT2, GSN, PTPN13, SCAND3, TNS4, ZNF594, RIPK4, SLC38A1, PLEKHA6,
AMOTL2, TRIP10, ERBB2, CMAS, HKDC1, GAB2, GTPBP2, EVI2A, DCLK1, OAS1, PRADC1, CLTB, TMEM70, GBP1, NKX6-1, P2RY2, NEDD9, BPI, CDK2AP2, TGFBR3, CCRL2, ARHGAP27, FRAS1, SERPINE2, SLC38A2,
PCYT1A, SAP30BP, FBXO27, PHETA2, CD59, G0S2, LAPTM5, ARGLU1, FADS2, SEPHS1, SLC25A29, GPR68, TFPT, SESTD1, ELF3, WSB1, PSMB8, ATL1, GALNT3, BACE2, PARP4, TCF19, ARHGAP30, DUSP10, ANKRD22,
PHF1, HEXIM1, GJB4, ITGA10, TRANK1, ZNF582, FMNL3, ICAM2, PDLIM7, DHRS3, PCDHA11, VTI1B, DES, ARHGEF2, DSCAML1, TBCK, SKIC2, ANKRD10, CDKL2, CPVL, KIF1A, NTN4, CYP27C1, KRT5, IFIT3,
FKBP2, BLVRB, PAX6, ALS2CL, CDKN3, KAT2B, CYSTM1, ACAD9, RAP2A, IL1B, RNASE1, HLA-DRA, TPM1, PRKAG2, NPTX1, TACSTD2, OAS3, AP1S2, CCDC92, ADRB2, DEFB103A, TBC1D2, TBC1D10A, EPCAM, HLA-C,
JOSD1, CSNK1A1, CRISPLD2, CACNB3, ZNF300

Gene list: GSE202434,GSE202438 10 V 5 TALAZOPARIB HUMAN
Study: GSE202434, GSE202438
